# Omeprazole (sodium)_SW48

Organism: Homo sapiens
Source: Harmonizome dataset Tahoe Therapeutics Tahoe 100M Perturbation Atlas
Set type: drug perturbation
Association: gene-drug perturbation associations by differential expression of gene following drug perturbation
Measurement: gene expression by RNA-seq

Omeprazole (sodium) perturbation in SW48 cell line (Tahoe Therapeutics)

Increased expression (100):
GPRC5A SLC2A1 CD36 ANXA1 NDRG1 ITPRID2 EZR MGAT5 EREG GBE1 PPFIBP1 FAT1 FLOT1 ESYT2 EEF2 TSC22D2 SCD SEMA3B HSP90AA1 HSPA8 KDM6A WAC RCOR1 PARD3 FOSL1
FERMT1 PPP2R2A DSPP P4HA1 LRPPRC LDHA USP3 ANXA2 WDR43 PTMA SLC20A1 EDAR PUM2 SREBF2 TOP1 HDAC2 EPHA2 KMT2C CD9 MKI67 FHIT MBOAT2 BAMBI GOLGA4 BBX
NCKAP1 ZFP36L1 KRT18 ANLN FRAS1 CCSER1 CTDSPL ECPAS FTH1 PHLDA1 SERPINB1 NUP58 AKAP12 YWHAZ KRT8 BNIP3L TANC1 KLF3 ITGB4 MAP4K5 EEF1A1 ITGA6 PRELID2 RPL3 INSIG1
TRAF3 MYO5B HSP90AB1 VMP1 KITLG MYC GTF2I PSMD14 CPOX ADAM9 FAM3C SAMD4A UBA6 SREK1 DUSP4 RANBP9 SERBP1 KCMF1 SPATS2L ZFP36L2 RAD23B AXIN2 MYO1B LOC102724023 NDUFV2

Decreased expression (100):
- HSPA5 (heat shock protein family A (Hsp70) member 5)
- RPS24 (ribosomal protein S24)
- HSP90B1 (heat shock protein 90 beta family member 1)
- VCL (vinculin)
- RPL23 (ribosomal protein L23)
- RPLP1 (ribosomal protein lateral stalk subunit P1)
- CDK13 (cyclin dependent kinase 13)
- IARS1 (isoleucyl-tRNA synthetase 1)
- EIF1 (eukaryotic translation initiation factor 1)
- SRP54 (signal recognition particle 54)
- RPL36 (ribosomal protein L36)
- RPL11 (ribosomal protein L11)
- HM13 (histocompatibility minor 13)
- NFE2L2 (NFE2 like bZIP transcription factor 2)
- RPL9 (ribosomal protein L9)
- BDP1 (BDP1 general transcription factor IIIB subunit)
- CANX (calnexin)
- TTC3 (tetratricopeptide repeat domain 3)
- TMSB10 (thymosin beta 10)
- RPL34 (ribosomal protein L34)
- SQSTM1 (sequestosome 1)
- PPFIA1 (PPFI scaffold protein A1)
- RPS8 (ribosomal protein S8)
- RPL28 (ribosomal protein L28)
- HMGA2 (high mobility group AT-hook 2)
- PARP4 (poly(ADP-ribose) polymerase family member 4)
- RPL19 (ribosomal protein L19)
- RPL35A (ribosomal protein L35a)
- NEBL (nebulette)
- USP36 (ubiquitin specific peptidase 36)
- RPS29 (ribosomal protein S29)
- NAMPT (nicotinamide phosphoribosyltransferase)
- USP34 (ubiquitin specific peptidase 34)
- RPS4X (ribosomal protein S4 X-linked)
- LOC112694756 (uncharaterized LOC112694756)
- RPL14 (ribosomal protein L14)
- RPS6 (ribosomal protein S6)
- NIPBL (NIPBL cohesin loading factor)
- BTBD9 (BTB domain containing 9)
- EIF4G3 (eukaryotic translation initiation factor 4 gamma 3)
- TBC1D22A (TBC1 domain family member 22A)
- SPON1 (spondin 1)
- SEC31A (SEC31 homolog A, COPII component)
- PCNX4 (pecanex 4)
- RPL31 (ribosomal protein L31)
- RPL26 (ribosomal protein L26)
- TMEM131 (transmembrane protein 131)
- MCPH1 (microcephalin 1)
- LAMB3 (laminin subunit beta 3)
- EVA1C (eva-1 homolog C)
- FNIP1 (folliculin interacting protein 1)
- SCFD1 (sec1 family domain containing 1)
- PHF14 (PHD finger protein 14)
- NAALADL2 (N-acetylated alpha-linked acidic dipeptidase like 2)
- PHF3 (PHD finger protein 3)
- ZFR (zinc finger RNA binding protein)
- RPL39 (ribosomal protein L39)
- ITGA2 (integrin subunit alpha 2)
- BRD2 (bromodomain containing 2)
- FOS (Fos proto-oncogene, AP-1 transcription factor subunit)
- MBD5 (methyl-CpG binding domain protein 5)
- PATJ (PATJ crumbs cell polarity complex component)
- TBCA (tubulin folding cofactor A)
- RPLP0 (ribosomal protein lateral stalk subunit P0)
- FBXW7 (F-box and WD repeat domain containing 7)
- ASNS (asparagine synthetase (glutamine-hydrolyzing))
- NR4A1 (nuclear receptor subfamily 4 group A member 1)
- DNAJA1 (DnaJ heat shock protein family (Hsp40) member A1)
- EXT1 (exostosin glycosyltransferase 1)
- CEP350 (centrosomal protein 350)
- ARL15 (ARF like GTPase 15)
- GOLGB1 (golgin B1)
- NUFIP2 (nuclear FMR1 interacting protein 2)
- YWHAB (tyrosine 3-monooxygenase/tryptophan 5-monooxygenase activation protein beta)
- CRISPLD2 (cysteine rich secretory protein LCCL domain containing 2)
- PLEKHA7 (pleckstrin homology domain containing A7)
- CLIP2 (CAP-Gly domain containing linker protein 2)
- BIRC3 (baculoviral IAP repeat containing 3)
- RPL36A (ribosomal protein L36a)
- EHBP1 (EH domain binding protein 1)
- SMCHD1 (structural maintenance of chromosomes flexible hinge domain containing 1)
- FNBP4 (formin binding protein 4)
- SLC7A1 (solute carrier family 7 member 1)
- NME2 (NME/NM23 nucleoside diphosphate kinase 2)
- RPS27 (ribosomal protein S27)
- RPS16 (ribosomal protein S16)
- UGDH (UDP-glucose 6-dehydrogenase)
- MBTD1 (mbt domain containing 1)
- HP1BP3 (heterochromatin protein 1 binding protein 3)
- ITPKC (inositol-trisphosphate 3-kinase C)
- BCAS3 (BCAS3 microtubule associated cell migration factor)
- DCBLD2 (discoidin, CUB and LCCL domain containing 2)
- DCAF10 (DDB1 and CUL4 associated factor 10)
- RPS17 (ribosomal protein S17)
- LRCH3 (leucine rich repeats and calponin homology domain containing 3)
- ARID4B (AT-rich interaction domain 4B)
- FMN1 (formin 1)
- ANKIB1 (ankyrin repeat and IBR domain containing 1)
- NUP88 (nucleoporin 88)
- AKAP9 (A-kinase anchoring protein 9)
